Set: CPC016 HT29 6H-nnc 55-0396 dihydrochloride-10.0
Species: Homo sapiens
Database: Enrichr library LINCS L1000 Chem Pert
Set type: genes differentially expressed after treatment with a drug or compound
Resource: https://clue.io/

Up-regulated or higher (21):
ARF6, CEP76, EP300, NAXD, NOTCH1, CD81, APOE, PPP2R5D, ABL1, MNAT1, ANKRD12, CA12, TRIM13, OR10J1, DNMT3L, EHD2, C5, ARHGAP28, CACYBP, OXA1L, ADH5

Down-regulated or lower (3):
- AURKA (aurora kinase A)
- C2 (complement C2)
- PRPF18 (pre-mRNA processing factor 18)
